Gene list: CRCGN015_MCF10A_48H:L04
Species: Homo sapiens
Database: Harmonizome dataset Carcinogenome Chemical Perturbation Carcinogenicity Signatures
Description: n-phenyl-p-phenylenediamine.hcl 98.8 um perturbation at 48 h in MCF10A (Carcinogenome)
Set type: small molecule perturbation
Association: gene-small molecule perturbation associations by differential expression of gene following small molecule perturbation
Measurement: gene expression by L1000 assay

Increased expression (187):
HMOX1 HSPA1A CARMIL1 DNAJB2 GLRX SQSTM1 SPAG4 VGLL4 HERPUD1 MAP7 PKIG KIAA0319 OSBPL10 WBP2 KLHL4 NUDT9 DENND5B PTPRR ISG20 MAST2 CYB5R2 TRPM3 PACSIN3 ATF3 COLGALT2
CHAC1 EPB41L3 BMP6 FEM1C PXDC1 SERPINE1 ARHGEF26 MS4A1 EGR1 PPFIA2 TXNRD1 CSPG4 SEMA4A WIPI1 SBSPON JUN MARK1 CD63 SNCA NRCAM CALCOCO1 BTN2A2 TENT5C ZNF385D ST6GALNAC2
HSPA1B CNTNAP1 PDLIM4 HSPA1L BTG1 FICD IER3 CST4 SLC17A5 GNB3 TNFRSF17 FAM131A IL20RA CFAP44 IRF6 ASB8 KCNJ6 BCO1 HECTD3 PIK3C3 RGL2 IFNAR1 CABP5 SH2D2A LDHAL6B
AKAP5 RHOF GATAD2A P4HA2 FMOD FAM114A1 HHIPL2 FCRLB SYNRG HNF4G ARHGEF5 PHKA1 ALOXE3 MEF2B MLLT11 SH3BP5 SEC14L1 ZCWPW1 RPGRIP1 CDR2L PLCG2 TRANK1 PLEKHS1 SLC4A8 MFGE8
TBR1 ZSCAN26 AGO4 KIF3B ABHD4 CPEB1 NMRK1 ALAS1 B4GALT4 VPS37C SYT13 APOBEC1 PCSK5 CNIH3 KCNJ9 FKBP8 SEZ6L INSL5 RPS6KA6 RGS18 BMP4 TIPARP BEAN1 CYP27A1 PHF1
KLHDC8A CD37 DRD5 MTUS2 GSG1 DNAI7 PDZK1IP1 MTMR11 KRT20 PDPN NR2E1 NIT1 TMBIM1 LOC122539214 HSPA6 FPGT-TNNI3K NOX4 LRP1B ZNF140 THRB BRSK2 PPP2R5B PDLIM3 H2BC21 TCP11
FOSL1 CAPN9 CHI3L2 CST1 OPTN CXCR4 ATG7 USH2A AP1G1 DNAJB9 PLA2G4C SEMA6A CCPG1 P2RX4 TMEM144 MARCHF3 PPARG KIAA0408 PPP1R15A LRRN3 PCDHGB6 FOXL1 KCNJ3 LARP6 SEMA6D
UBQLN3 PLA2G2F NFKBIE DCHS1 ACOT13 INSM1 ZNF426 SCAI GPATCH2L CNTN6 RIN2 REEP1

Decreased expression (184):
CEBPZ, POLR2I, CDC20, HEBP1, ADI1, KIF14, SPDL1, DCK, PSMG1, ZDHHC6, HDAC2, DTYMK, EXO1, CCNA2, ALDH7A1, SLIRP, ASPM, HEATR1, CD320, ASCC3, DDX46, NCAPD3, RUVBL1, BIRC5, DLGAP5,
WDR12, EBNA1BP2, TACC3, ISOC1, TFB2M, MRPS2, VRK1, TTK, SNRPE, MAD2L1, PLK1, UBE2C, RAD51C, MT2A, PCNA, ENTR1, KIF18B, TCTA, TMEM33, AHCY, USP39, LSM7, DBF4, CENPA, DEPDC1,
CYCS, CDC45, MELK, HMMR, SOCS5, CNIH1, NOP14, OIP5, NDC1, DDIT4, FBXO5, MCM10, CCNB2, GRWD1, WDR83OS, ADGRE5, ENOPH1, RPA3, MIS18A, POLE2, FASTKD3, ALG5, RFC3, CKAP2, KIF4A,
TRIP13, CDK1, NHP2, UROS, DHFR, TSPAN3, WDR3, KIF23, PARP1, UTP11, MCMBP, ESD, HADH, ALG3, RWDD1, NDUFV2, AAR2, MKI67, ANKRD49, TOP2A, PFAS, LSM3, SPC25, KIF20A, GRPEL1,
ASDURF, PSMD8, MAK16, KIF11, KIF15, SLC37A4, SPPL2A, NOP16, TMEM168, GINS2, UQCRFS1, PPIH, BCS1L, ANP32E, OXSM, NDC80, TUBA1B, AASDHPPT, RPS5, CDCA8, ORC6, ITGB3BP, PBK, CDK4, PDCD5,
CHEK1, IFIT5, BLMH, GTF2A2, TIMM13, G3BP1, PNPO, PRMT5, POLR3K, TIMM9, BZW2, NOC3L, EMC8, CISD1, ATP5ME, SIGMAR1, IMPDH2, THG1L, COQ2, SNRNP40, PSMG2, POLE, ABCE1, GCSH, TMX1,
NUSAP1, PRC1, TWNK, FXN, RMI1, ADO, USP21, WDR43, ITGAE, TARBP1, PYDC1, FASTKD1, GNL2, DDTL, HACD3, FBXO34, KIF18A, STIL, DTL, MPV17L-BMERB1, SNRPF, DHX29, TM2D3, MRPL35, RPS15A,
USP1, TRMT5, CHMP6, UTP14A, SLC35F2, MRM2, LBR, ACTA2, PMS1
